# FRMD6

Organism: Homo sapiens
Source: Harmonizome dataset LINCS L1000 CMAP CRISPR Knockout Consensus Signatures
Set type: gene perturbation
Association: gene-gene associations by differential expression of gene A following perturbation of gene B
Measurement: gene expression by L1000 assay

FERM domain containing 6.  (NCBI Entrez Gene Database, 122786)

Increased expression (250):
MAP7 SNAP25 CA2 IRS2 BEX1 STMN2 GAL CHGB WSB1 DSP BASP1 SLC38A1 SCGB2A2 EIF5A BLTP2 ZIC1 SLC1A3 KLF6 CCP110 KDM5D KRT7 TLK2 MEN1 LTF LOX
CCNB1IP1 NEFM PPP1R15A DCLK1 SOD2 TPD52 TMEM176B GRB7 DNAJC6 RPS4Y1 COL11A1 SCGB1D2 PUF60 KLF9 TCEAL9 SV2B INA SCARB2 CACNA1A REEP1 PDP1 L1CAM SYT1 SH3GL2 HMGCS1
FTH1 IL6 CXCL1 DDX3Y HSPH1 FRS2 INSM1 PDE4B ADM CPE GOLM1 GPRC5B EFHD1 STK10 PFKP EIF6 HSPA1A NFASC RYBP TNFAIP6 SNAP91 DUSP10 PMP22 CPS1 DMTF1
FA2H ADCY2 ITPR1 TMEM176A DDR2 EIF3H KRT19 GNAS GAS1 DUSP1 MRPS2 PCSK1 CYFIP2 BEX4 PDE4DIP CAMK2N1 GSK3B TIMM13 PLXNC1 SEMA6A HMGN5 DAPK1 LARP1 ZNF281 ADAMTS5
NRCAM TCP1 HSPA2 KLHL24 SPATS2L ANKRD10 IKZF1 MBL2 CCN5 ETS2 EIF1AY CALB2 GLUL YWHAH SRSF6 SCG5 PTGDS DDX39A ATF4 SHTN1 NEFH SLC25A46 COL4A5 SRC EIF4B
CD55 HNRNPAB TAGLN3 MYT1L ZNF165 ELMO1 SLC1A1 MARCKS NOP56 CLASP2 PRPS1 SAT1 NEAT1 MYB ANOS1 SIK1 FUT9 SLC38A2 NUAK1 ZNF423 TAF1D BMP2 PFDN2 TNFAIP3 RAP1GAP2
SLC2A3 PDAP1 PIEZO2 RABEP1 CCNB1 ANXA3 ZNF43 AKAP8 NBPF10 ZFP36L2 CADM1 CLDN7 HMGA1 CLIP2 MAP1B LITAF KHDRBS3 CAMTA1 FKBP5 GNA13 QDPR RBPJ OLFM1 RSRC2 PLP1
CXCL8 SAV1 SLC16A6 RRAGC TNIK MAPT LZTFL1 DNM3 HERC2 GAS7 APBA2 DERL1 SERPINB2 RIMS3 TFF1 PAX6 RBM34 PCNA ATF3 APLP1 NRN1 WASL MFAP5 HIPK2 EEF1D
PPFIA1 TBC1D31 GFAP RNF19A GAB2 MAGOH INHBA MAFF PABPC4 SLCO4A1 GOLGA8A HNRNPA1 GPM6A IQCK RCHY1 STIP1 FOXN3 FAM30A COPA KIF1B PACSIN2 SLC39A14 TPCN1 TSC22D2 RAN
RABGAP1L PIK3CB USP9Y UTP18 VPS51 GFPT2 LIMA1 ATP6V1B2 TRIP6 COMP ARL6IP5 PWP1 ANKRD12 ASS1 PSD3 GTPBP8 NAMPT TMEFF1 DKK2 HSPA5 CHKA CRY1 MFSD12 SEPTIN11 PARP8

Decreased expression (249):
PDGFC, IGFBP2, AMIGO2, JCHAIN, CD58, XIC, CFI, HOPX, MATN2, ESR1, IFI27, LYPD1, IFI44, TFPI, ZNF185, NSDHL, MGP, SERPINA1, LRRC17, LSM5, NID1, SLC6A14, DIPK1A, CRYBG1, CASP10,
ZNF217, HPGD, TXNDC9, NELL1, PLS3, CETN2, CXCL14, LAMC1, GPX2, LPAR6, MAGEA3, PLN, SFTPB, SFTPA2, NPY1R, ISG15, TRIM22, S100A10, XPO7, SELENBP1, BST2, DERA, TBX2, FXYD3, GIMAP4,
CEACAM6, ALB, ADGRG6, MANSC1, DPYD, RXYLT1, KRT15, AKR1B10, STEAP1, GNG10, PHLDA1, TNS1, THYN1, RDH11, ARL4A, MX1, CDC42EP4, ALCAM, TIMM17B, LY96, CYP4B1, MAGEA12, PDCD10, HMGB3, PUDP,
ITGA4, RBBP8, PDZK1IP1, MAOA, MSLN, WWTR1, NT5E, MX2, MYH11, CYB5R1, FKBP9, DCUN1D4, TM4SF1, CD9, MMP1, STK17A, ACTG2, CAV1, DES, APOH, PLAT, MT1HL1, PALMD, LBH, HLA-DOB,
GSTA4, LY75, FILIP1L, C4BPA, LCN2, ARID4B, ZFAND6, DHCR7, TSPAN7, DYNLL1, NES, ID1, DMD, MOXD1, COMMD8, MICA, ANPEP, LGALS3, BCHE, PLK1, ACSL5, TRIM5, WFS1, FGFBP1, LIMS1,
CDC42EP3, IL2RG, SPINK1, ATP10D, EFEMP1, ADGRL2, AGRN, OLFM4, C1orf54, OAS1, TMX4, SHCBP1, PLAAT4, NIBAN1, GNAO1, POSTN, SYNM, SMAGP, MPZL2, CYP2B6, FCGR2B, TRH, SPR, CXCL11, IFI44L,
RRAS, ALAS2, FOLR1, ECHDC2, CAV2, PDLIM1, TRIM38, TACSTD2, LY6E, DLX5, IL27RA, E2F2, LAMA5, RTP4, MNAT1, CASP4, RNF128, APOBEC3G, EPB42, ACP3, ATP10B, SLC30A1, SLPI, CEACAM5, WIF1,
NR2F2, EOLA1, ZNF512B, CHKB, JAG2, CASP8, CTSH, IKBKE, OAS2, TMEM14B, METTL5, CALR, SEMA4C, ST6GAL1, ARHGAP6, IFIT1, KRT1, ARG2, PSMA2, CD46, HGF, ITGAV, RNASET2, IFI35, MALL,
MT1H, SIRT3, SPRR1B, GMPR, IVL, GBP1, TMED5, EIF1AX, FBP1, KLK10, ACAD8, MT1G, CNN1, IFI6, ACP6, SYNGR2, KDM6A, PTGS2, ACP5, SRGN, JUP, VAMP5, RNF11, APOB, ANXA2,
FABP1, CD96, EMILIN1, STEAP3, TMEM106B, C7, MARCKSL1, IL1RAP, ASB9, TSNAX, CDCA4, PDGFD, RHCG, EPHB3, MELK, EYA2, CCL20, GYPC, IGFBP6, HLA-DRB6, KIAA0232, RGL1, HSPB7, AKR1C1

Link: https://ncbi.nlm.nih.gov/gene/122786
